Organism: Homo sapiens
Source: ChEA3 benchmark signatures
Content: genes that go down after a single transcription factor is knocked out, knocked down or overexpressed (GEO study)

Genes (319):
ACLY ACTN4 ADAMTS1 ADAMTSL1 ADGRG6 ADM ALKBH5 ALYREF ANKRD13A ANKRD28 ANKRD52 ANLN ANP32E ANXA2 AP2B1 ARHGAP11A ARHGAP29 ARID5B ARL6IP1 ASPM ATP8B1 AURKA AXL BCLAF1 BEX1
BICC1 BIRC5 BLTP2 BUB3 C2CD3 CALM3 CASC3 CAVIN1 CBX1 CCDC50 CCNA2 CCNB1 CCT8 CD164 CD44 CDC20 CDC25B CDC27 CDC42EP3 CDC50A CDH2 CFB CGGBP1 CHD3 CITED2
CKAP2 CKAP5 CLDN1 CMTM6 COL12A1 COL1A1 COL4A2 CORO1C CRIM1 CRK CRTAP CSE1L CTNNB1 CTSB CTSC CUL4B DAG1 DCAF7 DDX21 DDX5 DEK DEPDC1 DHX30 DHX9 DIO2
DKK1 DNAJB4 DNAJC7 DSC3 DST DYNLL1 ECT2 EFEMP1 EFTUD2 EIF1 EIF4A3 EIF4G2 EIF5A ELL2 ERBIN EXT1 EZR FAT1 FBLN2 FBN1 FBN2 FHL2 FILIP1L FLII FLNB
FOSL2 FSTL1 FXR1 FYN FYTTD1 G3BP1 GBE1 GDI2 GFRA1 GJD3 GLUL GNS GPRC5A GRAMD2B GRN GYG1 H2AX H3-3B HACD2 HDAC2 HEG1 HERC4 HIF1A HLA-B HLA-C
HLTF HMGB2 HMGN2 HNRNPA2B1 HNRNPC HNRNPDL HNRNPH1 HNRNPH3 HNRNPK HP1BP3 HSP90B1 IFI6 IFITM3 IGFBP3 IL7R IMPDH2 IP6K1 IPO5 ITGB1 JAK1 JPT1 KIF11 KIF20A KIF23 KIF5B
KPNA2 KPNB1 KRT7 LAPTM4A LGALS3BP LIMA1 LMNA LMNB1 LMO7 LRRC59 MAP4 MAPRE1 MATN2 MATR3 MBOAT7 MED13 MOB1A MRC2 MRFAP1 MT-ATP6 MT-CO1 MT-CO3 MT-CYB MT-ND1 MT-ND2
MT-ND3 MTATP6P1 MTCL2 MYBL1 MYL12A MYL12B MYLK NAA50 NAP1L1 NBR1 NCAPD2 NCEH1 NDC80 NEK7 NMT1 NPEPPS NPPC NR1D2 NSF NUCKS1 NUCLEOLIN NUMA1 NUP210 OAS3 OLR1
OXTR P4HB PAFAH1B1 PAK2 PALLD PBRM1 PCNA PDCD6IP PDE4DIP PFKP PHF19 PHLDB2 PIMREG PIP5K1A PITPNA PLEKHB2 PLK1 PLK2 PLOD2 PPME1 PPP2CA PPP4R2 PRC1 PRKAR1A PRKAR2A
PRPF8 PRR11 PRUNE2 PSMD12 PSMD2 PSME3 PTK7 PXMP2 RAB18 RAB3B RAB5C RAB7A RACGAP1 RAD21 RAN RBMX RFLNB RGMB RHOA RNASE3 RPL14 RPL19 RPL23A RPL23AP42 RPL27
RPL29 RPL32 SACK1D SDCBP SEC14L1 SEH1L SELENOT SERINC1 SFPQ SKA2 SMARCA1 SMARCC1 SMARCE1 SMC4 SMCHD1 SON SPAG5 SPARC SPDL1 SRSF1 SRSF2 SRSF3 SS18 SSR3 STAT3
STIP1 STMN1 STT3B SUMO2 SUZ12 TAF15 TAGLN2 TAOK1 TCP1 TDG TGFBI TGOLN2 TM4SF1 TMEM123 TMPO TNC TOP2A TPT1 TPX2 TRAM1 TRIM59 TUBA1C TUBB2A TUBB4B TUBG1
TWSG1 UAP1 UBB UBE2S UBE2Z UBP1 UBQLN1 UHMK1 UQCRC1 USP13 VGLL3 VIM VTA1 WAC WDR45B WDR6 WDR82P1 YME1L1 YWHAE

Experiment: SATB2 OE BEAS2B HUMAN GSE75652 RNASEQ DOWN
